Gene list: Betamethasone dipropionate_HS-578T
Species: Homo sapiens
Database: Harmonizome dataset Tahoe Therapeutics Tahoe 100M Perturbation Atlas
Description: Betamethasone dipropionate perturbation in HS-578T cell line (Tahoe Therapeutics)
Set type: drug perturbation
Association: gene-drug perturbation associations by differential expression of gene following drug perturbation
Measurement: gene expression by RNA-seq

Increased expression (100):
FN1, COL6A3, ERRFI1, FTH1, LOX, SLC7A2, ITGA5, HIPK2, LDHA, VEGFA, MAML2, SERPINE1, F3, STXBP5, AKAP12, HMGA2, MYH9, LTBP1, MT2A, SORBS2, TGFBI, COL5A1, RERE, PRELID2, MBNL1,
PTPRG, NRP1, DPYD, MYO1B, JAK2, ANGPTL4, BIRC3, CCN4, PID1, PSD3, PTEN, CD109, EPS8, MT1X, ABLIM3, PACSIN2, ZMYND8, ATP1B3, LPP, MED13L, DNER, SH3RF3, COL7A1, MMAB, ZFHX3,
IL1R1, IL6ST, TOP1, MGP, ATP1A4, ANKRD28, PPM1L, SLC38A2, UTRN, FOXO3, TNS1, TBC1D8, DOCK5, PRICKLE2, HIP1, NAV1, GLIS3, FKBP5, TGFBR3, MACF1, FAM13A, POTEF, NAV2, DCN, COL5A2,
AKAP13, GBE1, NCOR2, RPL3, ZFP36L1, EFNA5, ZNF395, PDIA5, FGD4, NPM1, TRAM2, JAK1, VPS13B, MSN, PLEC, COL4A2, TNFAIP3, CHD9, COL4A1, WNT5A, MICAL2, EEF2, RPS6KA2, DCLK1, RBMS1

Decreased expression (100):
HSPA5, GAPDH, VIM, CD44, IER3, COL1A1, EXT1, CXCL8, TRIO, TM4SF1, CADM1, PTMA, NDRG1, NKAIN3, TMSB10, FTL, IGFBP3, YWHAZ, MARCKS, TIMP3, INHBA, ITGA2, RPL35A, RPS8, PABPC1,
PLOD2, DCBLD2, RPS6, ATP13A3, PDE10A, EIF1, B2M, LGALS1, HLA-B, BHLHE40, TPT1, ZFAND3, LOXL2, ERO1A, SERPINE2, CDH13, RPL19, SMAD3, RPL12, UBC, RASA2, S100A9, NALF1, S100A10, HSP90B1,
TMEM158, SLC5A3, DLG1, ACTG1, ANTXR2, CANX, RPL8, RPL11, RPL23, RPL34, RPLP1, SQSTM1, RICTOR, MYO10, PDE4D, KCNMA1, TNFRSF10B, PLAUR, RIPK2, ASPH, PGK1, PTP4A2, USP3, ITGB1, CALM1,
RPLP0, ECE1, RPS24, SPOCK1, HYCC1, RPL28, RPS19, WSB1, PARP14, RPL32, RIGI, CALM2, FNDC3B, GNB1, RLF, RHEB, SPARC, RRBP1, RPL26, H1-0, RPS20, RAP1B, SLC4A7, CALU, KIAA1217
